Organism: Homo sapiens
Source: Harmonizome dataset Tahoe Therapeutics Tahoe 100M Perturbation Atlas
Set type: drug perturbation
Association: gene-drug perturbation associations by differential expression of gene following drug perturbation
Measurement: gene expression by RNA-seq

Increased expression (100):
- NDRG1 (N-myc downstream regulated 1)
- DST (dystonin)
- NEDD4L (NEDD4 like E3 ubiquitin protein ligase)
- HIVEP2 (HIVEP zinc finger 2)
- PDE10A (phosphodiesterase 10A)
- P4HB (prolyl 4-hydroxylase subunit beta)
- KCNMA1 (potassium calcium-activated channel subfamily M alpha 1)
- NLGN1 (neuroligin 1)
- MAGI2 (membrane associated guanylate kinase, WW and PDZ domain containing 2)
- IMMP2L (inner mitochondrial membrane peptidase subunit 2)
- LPP (LIM domain containing preferred translocation partner in lipoma)
- EHBP1 (EH domain binding protein 1)
- SRGAP1 (SLIT-ROBO Rho GTPase activating protein 1)
- SND1 (staphylococcal nuclease and tudor domain containing 1)
- UBR5 (ubiquitin protein ligase E3 component n-recognin 5)
- P4HA1 (prolyl 4-hydroxylase subunit alpha 1)
- ERRFI1 (ERBB receptor feedback inhibitor 1)
- GPHN (gephyrin)
- FNDC3B (fibronectin type III domain containing 3B)
- HELZ (helicase with zinc finger)
- USP9X (ubiquitin specific peptidase 9 X-linked)
- BRWD1 (bromodomain and WD repeat domain containing 1)
- PTK2 (protein tyrosine kinase 2)
- GPC6 (glypican 6)
- ANKRD12 (ankyrin repeat domain 12)
- ANKRD11 (ankyrin repeat domain 11)
- GBE1 (1,4-alpha-glucan branching enzyme 1)
- BIRC6 (baculoviral IAP repeat containing 6)
- REV3L (REV3 like, DNA directed polymerase zeta catalytic subunit)
- AKAP12 (A-kinase anchoring protein 12)
- ZNF638 (zinc finger protein 638)
- BTBD9 (BTB domain containing 9)
- KMT2C (lysine methyltransferase 2C)
- DNAJC5 (DnaJ heat shock protein family (Hsp40) member C5)
- TBL1XR1 (TBL1X/Y related 1)
- FMNL2 (formin like 2)
- SAMD4A (sterile alpha motif domain containing 4A)
- ZSWIM6 (zinc finger SWIM-type containing 6)
- NKTR (natural killer cell triggering receptor)
- HNRNPC (heterogeneous nuclear ribonucleoprotein C)
- MMAB (metabolism of cobalamin associated B)
- PLCB1 (phospholipase C beta 1)
- COG5 (component of oligomeric golgi complex 5)
- LMAN1 (lectin, mannose binding 1)
- COL6A3 (collagen type VI alpha 3 chain)
- JARID2 (jumonji and AT-rich interaction domain containing 2)
- ESYT2 (extended synaptotagmin 2)
- FLNB (filamin B)
- TRIO (trio Rho guanine nucleotide exchange factor)
- PKM (pyruvate kinase M1/2)
- CTNNA1 (catenin alpha 1)
- PRRC2B (proline rich coiled-coil 2B)
- MYCBP2 (MYC binding protein 2)
- ADAMTS6 (ADAM metallopeptidase with thrombospondin type 1 motif 6)
- ELL2 (elongation factor for RNA polymerase II 2)
- HUWE1 (HECT, UBA and WWE domain containing E3 ubiquitin protein ligase 1)
- NBAS (NBAS subunit of NRZ tethering complex)
- CNOT2 (CCR4-NOT transcription complex subunit 2)
- PDIA3 (protein disulfide isomerase family A member 3)
- MED13L (mediator complex subunit 13L)
- MBNL1 (muscleblind like splicing regulator 1)
- EEF2 (eukaryotic translation elongation factor 2)
- OGA (O-GlcNAcase)
- SPAG9 (sperm associated antigen 9)
- BRIP1 (BRCA1 interacting DNA helicase 1)
- ITGA2 (integrin subunit alpha 2)
- NAMPT (nicotinamide phosphoribosyltransferase)
- RPL11 (ribosomal protein L11)
- TTC3 (tetratricopeptide repeat domain 3)
- MAP4 (microtubule associated protein 4)
- BOD1L1 (biorientation of chromosomes in cell division 1 like 1)
- SETD5 (SET domain containing 5)
- MYH9 (myosin heavy chain 9)
- RAD51B (RAD51 paralog B)
- FAT1 (FAT atypical cadherin 1)
- RBPJ (recombination signal binding protein for immunoglobulin kappa J region)
- AREG (amphiregulin)
- IGF2BP2 (insulin like growth factor 2 mRNA binding protein 2)
- MAPK8 (mitogen-activated protein kinase 8)
- SEC31A (SEC31 homolog A, COPII component)
- RORA (RAR related orphan receptor A)
- NFAT5 (nuclear factor of activated T cells 5)
- ATP2B1 (ATPase plasma membrane Ca2+ transporting 1)
- LDHA (lactate dehydrogenase A)
- AKAP13 (A-kinase anchoring protein 13)
- MATR3 (matrin 3)
- ZBTB20 (zinc finger and BTB domain containing 20)
- FTH1 (ferritin heavy chain 1)
- TSC22D2 (TSC22 domain family member 2)
- UBA6 (ubiquitin like modifier activating enzyme 6)
- ACTG1 (actin gamma 1)
- RPL17-C18orf32 (RPL17-C18orf32 readthrough)
- FHIP1A (FHF complex subunit HOOK interacting protein 1A)
- ATP13A3 (ATPase 13A3)
- YME1L1 (YME1 like 1 ATPase)
- RBM39 (RNA binding motif protein 39)
- ASH1L (ASH1 like histone lysine methyltransferase)
- GMDS (GDP-mannose 4,6-dehydratase)
- PDE4D (phosphodiesterase 4D)
- HSP90B1 (heat shock protein 90 beta family member 1)

Decreased expression (100):
- VIM (vimentin)
- EGFR (epidermal growth factor receptor)
- GAPDH (glyceraldehyde-3-phosphate dehydrogenase)
- TPT1 (tumor protein, translationally-controlled 1)
- DCBLD2 (discoidin, CUB and LCCL domain containing 2)
- TMSB10 (thymosin beta 10)
- HDLBP (high density lipoprotein binding protein)
- ITGB1 (integrin subunit beta 1)
- RPL26 (ribosomal protein L26)
- LOC102724023 (glutamine amidotransferase class 1 domain containing 3B)
- B2M (beta-2-microglobulin)
- EIF4A1 (eukaryotic translation initiation factor 4A1)
- MT2A (metallothionein 2A)
- RPLP1 (ribosomal protein lateral stalk subunit P1)
- RPS24 (ribosomal protein S24)
- FTL (ferritin light chain)
- SLC38A2 (solute carrier family 38 member 2)
- MORF4L2 (mortality factor 4 like 2)
- MPHOSPH8 (M-phase phosphoprotein 8)
- CD55 (CD55 molecule (Cromer blood group))
- RPL35A (ribosomal protein L35a)
- PTMA (prothymosin alpha)
- RPS6 (ribosomal protein S6)
- UBE2D3 (ubiquitin conjugating enzyme E2 D3)
- HSP90AB1 (heat shock protein 90 alpha family class B member 1)
- CALR (calreticulin)
- RRBP1 (ribosome binding protein 1)
- YBX3 (Y-box binding protein 3)
- RBM25 (RNA binding motif protein 25)
- LRCH1 (leucine rich repeats and calponin homology domain containing 1)
- PPP1R12A (protein phosphatase 1 regulatory subunit 12A)
- LMNA (lamin A/C)
- NKD1 (NKD inhibitor of Wnt signaling pathway 1)
- MACF1 (microtubule actin crosslinking factor 1)
- PPFIA1 (PPFI scaffold protein A1)
- PRRC2C (proline rich coiled-coil 2C)
- SP100 (SP100 nuclear body protein)
- TXNIP (thioredoxin interacting protein)
- KIF5B (kinesin family member 5B)
- EXT1 (exostosin glycosyltransferase 1)
- CDC73 (cell division cycle 73)
- POTEF (POTE ankyrin domain family member F)
- VCL (vinculin)
- ADAM10 (ADAM metallopeptidase domain 10)
- RPS12 (ribosomal protein S12)
- DIAPH2 (diaphanous related formin 2)
- LAMA4 (laminin subunit alpha 4)
- PHLDA1 (pleckstrin homology like domain family A member 1)
- CCNI (cyclin I)
- SYT1 (synaptotagmin 1)
- MTDH (metadherin)
- ZNF292 (zinc finger protein 292)
- EFNA5 (ephrin A5)
- SERPINE1 (serpin family E member 1)
- YWHAZ (tyrosine 3-monooxygenase/tryptophan 5-monooxygenase activation protein zeta)
- RPL9 (ribosomal protein L9)
- HLA-B (major histocompatibility complex, class I, B)
- SMYD3 (SET and MYND domain containing 3)
- IGF2 (insulin like growth factor 2)
- CXCL8 (C-X-C motif chemokine ligand 8)
- GPRC5A (G protein-coupled receptor class C group 5 member A)
- AP3S1 (adaptor related protein complex 3 subunit sigma 1)
- DLC1 (DLC1 Rho GTPase activating protein)
- PJA2 (praja ring finger ubiquitin ligase 2)
- ERO1A (endoplasmic reticulum oxidoreductase 1 alpha)
- FUS (FUS DNA/RNA binding protein)
- SLC25A37 (solute carrier family 25 member 37)
- CTNNB1 (catenin beta 1)
- SQSTM1 (sequestosome 1)
- MAML2 (mastermind like transcriptional coactivator 2)
- RAB2A (RAB2A, member RAS oncogene family)
- HNRNPH1 (heterogeneous nuclear ribonucleoprotein H1)
- RPL12 (ribosomal protein L12)
- RPS13 (ribosomal protein S13)
- VOPP1 (VOPP1 WW domain binding protein)
- PTPN12 (protein tyrosine phosphatase non-receptor type 12)
- RPS19 (ribosomal protein S19)
- SPTBN1 (spectrin beta, non-erythrocytic 1)
- TIMP1 (TIMP metallopeptidase inhibitor 1)
- RACK1 (receptor for activated C kinase 1)
- EXOC4 (exocyst complex component 4)
- HSP90AA1 (heat shock protein 90 alpha family class A member 1)
- TEAD1 (TEA domain transcription factor 1)
- CORO1C (coronin 1C)
- DDX1 (DEAD-box helicase 1)
- LMO7 (LIM domain 7)
- TOP1 (DNA topoisomerase I)
- SBF2 (SET binding factor 2)
- RPL4 (ribosomal protein L4)
- RPS8 (ribosomal protein S8)
- HNRNPA2B1 (heterogeneous nuclear ribonucleoprotein A2/B1)
- PABPC1 (poly(A) binding protein cytoplasmic 1)
- FOXJ3 (forkhead box J3)
- MED13 (mediator complex subunit 13)
- SLC2A3 (solute carrier family 2 member 3)
- NIPBL (NIPBL cohesin loading factor)
- THSD4 (thrombospondin type 1 domain containing 4)
- STK24 (serine/threonine kinase 24)
- SYNGAP1 (synaptic Ras GTPase activating protein 1)
- STC1 (stanniocalcin 1)

Gene set: Perindopril (erbumine)_NCI-H596
Perindopril (erbumine) perturbation in NCI-H596 cell line (Tahoe Therapeutics)
